Ornidazole_NCI-H1573
Homo sapiens, Harmonizome dataset Tahoe Therapeutics Tahoe 100M Perturbation Atlas

Ornidazole perturbation in NCI-H1573 cell line (Tahoe Therapeutics)

Set type: drug perturbation
Association: gene-drug perturbation associations by differential expression of gene following drug perturbation
Measurement: gene expression by RNA-seq

Increased expression (100):
EGFR PDE4D NAMPT PITPNC1 ANKRD10 TOP1 TBC1D22A THSD4 CYP24A1 RNF145 CSNK1A1 SMAD3 LAMC2 RUNX1 FAM13A NCOA3 DDX17 MACF1 MAP4K4 AP1S3 GLS2 CEMIP GCLC MYH9 SHANK2
ATP13A3 KCMF1 AGO2 RPL4 PPP6R3 GPAT3 ITGA2 NPAS2 KCNMA1 HIVEP2 PUM2 PTPRJ HSPA8 EFNA5 RPS3 SLTM STAT1 SLMAP CAPZA2 KANSL1 DTNA RICTOR HELZ RPL3 ENSA
KDM6A ELL2 GRB10 RNF149 BCAR3 ITGB1 TNFAIP8 GSK3B PDLIM5 MCTP1 UBE2D3 RAP1B EP300 PTPN12 ZNF292 RASA2 TANC2 B3GNT5 ERRFI1 MAP2K1 RTN4 MT2A MCL1 SLC35F5 ZFAND6
YAP1 PAN3 ROBO1 FNIP1 MKI67 MLKL DHX15 NFAT5 GIGYF2 DOCK5 MED13L LAMB3 NFE2L2 SAMD4A NDUFV2 FHIP1A TBC1D8 BACE2 ATP11A TENT2 PTPRM GBE1 NPC1 PTPRN2 KIAA1217

Decreased expression (100):
- ERO1A (endoplasmic reticulum oxidoreductase 1 alpha)
- FTH1 (ferritin heavy chain 1)
- GAPDH (glyceraldehyde-3-phosphate dehydrogenase)
- HSP90B1 (heat shock protein 90 beta family member 1)
- TMSB10 (thymosin beta 10)
- NDRG1 (N-myc downstream regulated 1)
- PTMA (prothymosin alpha)
- LOC112694756 (uncharaterized LOC112694756)
- CD55 (CD55 molecule (Cromer blood group))
- GPRC5A (G protein-coupled receptor class C group 5 member A)
- CXCL8 (C-X-C motif chemokine ligand 8)
- HSPA5 (heat shock protein family A (Hsp70) member 5)
- CES1 (carboxylesterase 1)
- HDLBP (high density lipoprotein binding protein)
- H1-0 (H1.0 linker histone)
- CEACAM5 (CEA cell adhesion molecule 5)
- LMO7 (LIM domain 7)
- SOD2 (superoxide dismutase 2)
- CEACAM6 (CEA cell adhesion molecule 6)
- P4HB (prolyl 4-hydroxylase subunit beta)
- IGFBP3 (insulin like growth factor binding protein 3)
- GNPDA1 (glucosamine-6-phosphate deaminase 1)
- PHLDA1 (pleckstrin homology like domain family A member 1)
- KRT18 (keratin 18)
- AHNAK (AHNAK nucleoprotein)
- S100A10 (S100 calcium binding protein A10)
- FTL (ferritin light chain)
- TXNRD1 (thioredoxin reductase 1)
- EGR1 (early growth response 1)
- CANX (calnexin)
- LDHA (lactate dehydrogenase A)
- PDIA3 (protein disulfide isomerase family A member 3)
- ACTG1 (actin gamma 1)
- PKM (pyruvate kinase M1/2)
- PATJ (PATJ crumbs cell polarity complex component)
- GOLGB1 (golgin B1)
- F11R (F11 receptor)
- TPT1 (tumor protein, translationally-controlled 1)
- IGFBP5 (insulin like growth factor binding protein 5)
- ATP1B1 (ATPase Na+/K+ transporting subunit beta 1)
- HMGA1 (high mobility group AT-hook 1)
- RNF213 (ring finger protein 213)
- BZW1 (basic leucine zipper and W2 domains 1)
- EMP1 (epithelial membrane protein 1)
- HYOU1 (hypoxia up-regulated 1)
- SEMA3C (semaphorin 3C)
- EEF2 (eukaryotic translation elongation factor 2)
- CST3 (cystatin C)
- ASPH (aspartate beta-hydroxylase)
- EZR (ezrin)
- MAML3 (mastermind like transcriptional coactivator 3)
- AGR2 (anterior gradient 2, protein disulphide isomerase family member)
- S100A6 (S100 calcium binding protein A6)
- MORF4L2 (mortality factor 4 like 2)
- CALM1 (calmodulin 1)
- PTGS2 (prostaglandin-endoperoxide synthase 2)
- RPL35A (ribosomal protein L35a)
- CCND1 (cyclin D1)
- BLZF1 (basic leucine zipper nuclear factor 1)
- ENO1 (enolase 1)
- STC1 (stanniocalcin 1)
- DSPP (dentin sialophosphoprotein)
- CAV1 (caveolin 1)
- ANKHD1 (ankyrin repeat and KH domain containing 1)
- BTG1 (BTG anti-proliferation factor 1)
- CALR (calreticulin)
- CPE (carboxypeptidase E)
- RPS6 (ribosomal protein S6)
- NR4A2 (nuclear receptor subfamily 4 group A member 2)
- POTEF (POTE ankyrin domain family member F)
- YWHAZ (tyrosine 3-monooxygenase/tryptophan 5-monooxygenase activation protein zeta)
- ARIH1 (ariadne RBR E3 ubiquitin protein ligase 1)
- MAP1LC3B (microtubule associated protein 1 light chain 3 beta)
- HLA-B (major histocompatibility complex, class I, B)
- ARCN1 (archain 1 coat protein complex I subunit delta)
- HLA-A (major histocompatibility complex, class I, A)
- HM13 (histocompatibility minor 13)
- SLC38A2 (solute carrier family 38 member 2)
- PERP (p53 apoptosis effector related to PMP22)
- GNAS (GNAS complex locus)
- GOLGA4 (golgin A4)
- TES (testin LIM domain protein)
- CBL (Cbl proto-oncogene)
- SRPRA (SRP receptor subunit alpha)
- EIF1 (eukaryotic translation initiation factor 1)
- TTC3 (tetratricopeptide repeat domain 3)
- PDIA4 (protein disulfide isomerase family A member 4)
- MYOF (myoferlin)
- ANXA2 (annexin A2)
- DHFR (dihydrofolate reductase)
- RIOK3 (RIO kinase 3)
- TMF1 (TATA element modulatory factor 1)
- GFPT1 (glutamine--fructose-6-phosphate transaminase 1)
- COPB2 (coat protein complex I subunit beta 2)
- BIRC3 (baculoviral IAP repeat containing 3)
- EIF4G3 (eukaryotic translation initiation factor 4 gamma 3)
- KMT2A (lysine methyltransferase 2A)
- ZBTB20 (zinc finger and BTB domain containing 20)
- SCD (stearoyl-CoA desaturase)
- CSDE1 (cold shock domain containing E1)
